# CRCGN012_HEPG2_24H:F10

Organism: Homo sapiens
Source: Harmonizome dataset Carcinogenome Chemical Perturbation Carcinogenicity Signatures
Set type: small molecule perturbation
Association: gene-small molecule perturbation associations by differential expression of gene following small molecule perturbation
Measurement: gene expression by L1000 assay

DMSO perturbation at 24 h in HEPG2 (Carcinogenome)

Increased expression (28):
- HERC6 (HECT and RLD domain containing E3 ubiquitin protein ligase family member 6)
- INPP4B (inositol polyphosphate-4-phosphatase type II B)
- MAMLD1 (mastermind like domain containing 1)
- C2CD2 (C2 calcium dependent domain containing 2)
- NR3C1 (nuclear receptor subfamily 3 group C member 1)
- ST3GAL5 (ST3 beta-galactoside alpha-2,3-sialyltransferase 5)
- PNKP (polynucleotide kinase 3'-phosphatase)
- ADRB2 (adrenoceptor beta 2)
- MEF2C (myocyte enhancer factor 2C)
- STIMATE (STIM activating enhancer)
- CXCL2 (C-X-C motif chemokine ligand 2)
- STK10 (serine/threonine kinase 10)
- CHMP6 (charged multivesicular body protein 6)
- NR1H2 (nuclear receptor subfamily 1 group H member 2)
- NOTCH1 (notch receptor 1)
- NUDT9 (nudix hydrolase 9)
- EVL (Enah/Vasp-like)
- ANO1 (anoctamin 1)
- PFKL (phosphofructokinase, liver type)
- LOC122526780 (uncharacterized LOC122526780)
- DRAP1 (DR1 associated protein 1)
- NOL3 (nucleolar protein 3)
- MAPKAPK5 (MAPK activated protein kinase 5)
- JADE2 (jade family PHD finger 2)
- IKBKE (inhibitor of nuclear factor kappa B kinase subunit epsilon)
- TIAM1 (TIAM Rac1 associated GEF 1)
- DDX60 (DExD/H-box helicase 60)
- CHN1 (chimerin 1)

Decreased expression (22):
- CCNB2 (cyclin B2)
- DNAJA3 (DnaJ heat shock protein family (Hsp40) member A3)
- MRPS2 (mitochondrial ribosomal protein S2)
- HSD17B11 (hydroxysteroid 17-beta dehydrogenase 11)
- DNM1L (dynamin 1L)
- EGF (epidermal growth factor)
- KDM3A (lysine demethylase 3A)
- ADI1 (acireductone dioxygenase 1)
- PSMG1 (proteasome assembly chaperone 1)
- PRPF4 (pre-mRNA splicing tri-snRNP complex factor PRPF4)
- NGRN (neugrin, neurite outgrowth associated)
- UGDH (UDP-glucose 6-dehydrogenase)
- FIS1 (fission, mitochondrial 1)
- ITGB1BP1 (integrin subunit beta 1 binding protein 1)
- PCNA (proliferating cell nuclear antigen)
- CDC20 (cell division cycle 20)
- SNX11 (sorting nexin 11)
- IARS2 (isoleucyl-tRNA synthetase 2, mitochondrial)
- CCDC86 (coiled-coil domain containing 86)
- CASP7 (caspase 7)
- RFC2 (replication factor C subunit 2)
- CEACAM5 (CEA cell adhesion molecule 5)
